RPS9
Homo sapiens, Harmonizome dataset LINCS L1000 CMAP CRISPR Knockout Consensus Signatures

ribosomal protein S9. Ribosomes, the organelles that catalyze protein synthesis, consist of a small 40S subunit and a large 60S subunit. Together these subunits are composed of 4 RNA species and approximately 80 structurally distinct proteins. This gene encodes a ribosomal protein that is a component of the 40S subunit. The protein belongs to the S4P family of ribosomal proteins. It is located in the cytoplasm. Variable expression of this gene in colorectal cancers compared to adjacent normal tissues has been observed, although no correlation between the level of expression and the severity of the disease has been found. As is typical for genes encoding ribosomal proteins, multiple processed pseudogenes derived from this gene are dispersed through the genome. [provided by RefSeq, Jul 2008] (NCBI Entrez Gene Database, 6203)

Link: https://ncbi.nlm.nih.gov/gene/6203
Set type: gene perturbation
Association: gene-gene associations by differential expression of gene A following perturbation of gene B
Measurement: gene expression by L1000 assay

Increased expression (250):
RPS4Y1, TIMM9, CGRRF1, ADO, SFRP1, TFF1, RAD23B, F13A1, CDCP1, H1-0, CCDC92, BIRC2, IFT57, CHN2, KYAT3, ZBTB18, MTA1, CADM1, PER3, CTNNAL1, ZNF410, TXNIP, IFRD1, IRS1, MED13L,
ANKRD28, VAMP4, DDX10, MTMR11, KDM5D, ALDH6A1, MMP12, CHIC2, DKK3, PDGFC, CSRP3, ZFP36L1, TKTL1, MRPL9, CRTC3, THAP9-AS1, NBPF10, FAM216A, BBOF1, CCP110, OLA1, NOP2, CCNB1IP1, FLRT3, RBKS,
EPB41L4B, POMZP3, USP7, GOLM1, PHYH, TERF2, PER2, TRIB3, MAPK9, TTC19, IGFBP5, SRSF6, PRELID3B, R3HDM2, AREG, CTPS1, NOC3L, TRPS1, AGR2, RNF138, COPS7A, IPO5, ZNF239, FTSJ1, ATG3,
CHCHD3, IFT52, CTBP1, TMC5, TLK2, LTF, KARS1, CASC3, NIPSNAP2, ZCCHC14, RIOX2, CHGB, DENND1A, GPM6B, CXCL3, EREG, PCYOX1L, PHB2, MYH10, GPM6A, DPY19L2P2, BUD23, KRCC1, TSEN2, LYZ,
GPD1L, CCL18, SET, MRPS28, NGRN, MACROD1, PHF20, PTGER4, G0S2, ODC1, SCUBE2, SIM2, NOVA1, DPYD, NKAPD1, SSX2IP, NGLY1, SSBP2, DYNC2H1, DACH1, EEF1D, SNHG32, UTP18, BRD1, STRAP,
COQ2, PPP1CC, PTGER3, RUVBL1, MSRA, GAPDH, ATP8A1, GTF3A, CPNE1, DKC1, ADRA2A, HSD17B10, CEP170B, CEP57, CAPN7, SPPL2B, NCOA1, PIP, MICU2, SLC25A15, STOML2, GRIA2, NDRG3, PTPRD, MRPL3,
SAXO6, ZNF593, XPA, PPIE, CADPS2, EIF3D, EIF2B2, MYB, VWA8, RPIA, MYL6B, HDAC4, ADCY1, NR2F1, PRPF4, NR2F2, CNDP2, IMPDH2, EPM2A, ELP1, PCGF2, DVL1, PATZ1, HS3ST3A1, RNF146,
COG5, ADSL, CPVL, GNAO1, PFDN2, CD302, KCMF1, JAM2, FBXW4, CEP70, HEATR1, DCAF10, EIF5, FBN2, STARD13, GANAB, SRSF1, MICAL2, USP24, AGTPBP1, IL2RB, COPS3, H2AJ, EIF6, MAST2,
PCCB, EFHC1, HS2ST1, PHC1, RMND1, NEK4, BMI1, NDUFA10, THAP11, SLC25A12, COG2, ENDOG, MRPS2, HSF2, ATF1, GLRB, SNX1, THAP12, NKG7, NDUFA5, APTX, LRRC47, AMZ2, CRY1, SIAH2,
ULK2, PDS5A, RAB32, IFITM1, NEBL, GCFC2, UAP1, RSBN1, IER2, TGFB1I1, KIAA0753, CACNA1D, LIPT1, DIMT1, RFC2, IGF1, PHF1, NUCLEOLIN, NSMAF, SCRN1, VPS72, FEZ1, SLC24A3, PNMA1, SUCLG1

Decreased expression (248):
HSPA1A HSPB8 UCHL1 PCLAF CYP1B1 PIR ASPM GAL PHGDH KIF14 EMP2 H1-2 MLLT11 TFRC CYP4B1 XIC FOLR1 SDC2 CXCL8 CRYAB BAG3 SCGB1D2 RBM47 LY96 HMOX1
GPX3 PAPSS2 ASS1 C3 S100A9 TMEM45A SLPI RBPMS SCGB2A1 AKR1C2 TMT1A LAPTM4B LXN CSRP2 AKR1C1 PLK1 IDI1 HMGCS1 HTATIP2 CTSD MVP MATN2 SQLE SLC7A11 RRM2
KIF20A FABP4 CLEC2B NUSAP1 AMDHD2 ATP2B4 RNF128 FN1 SGK1 CCNB2 TM4SF1 FSCN1 FNDC3B SCD CSTA HERPUD1 TNNT1 HSPA2 VAMP8 TCTA GPR137B ADAMTS1 ADM GLRX DEPP1
CLU GPRC5A NNMT GRN PERP RAPGEF5 DCTN6 CTSH ID3 CD58 SARAF CRABP2 DHCR24 TALDO1 SELENOW BHLHE41 MYCBP ADD3 PLPP3 TNFSF10 CSRP1 HSPB1 TTR MSMO1 LITAF
CYB5A SERPINH1 NUP62 PRSS23 GGH MAGEA3 APOBEC3B SST ADGRG2 FASTKD5 ITIH5 ABHD4 PALLD HSPA8 BTG1 H2BC12 ATP6V1C1 MTUS1 ALOX5AP TMEM97 TENT5A TIMP3 GSR TCEAL9 FZD7
COL11A1 THBS2 CFI MGP DEFB1 ADAM10 TMEM14A TTK ABCG2 TSPAN13 TUBA1A SPP1 RTN2 COL4A1 CTSZ NQO1 GPNMB UCP2 KLK11 FDFT1 JUP PLIN2 RASGRP3 TUBB2A IFI27
CLC OLR1 ALCAM NEFM PDCD10 GADD45A GPRC5B RGS2 BID ANTXR1 MBOAT7 NEU1 LGALS3BP ZNF706 TXN ARPC1B DNAJB4 GCLM QPCT PLXND1 CST6 PGAM1 TSPO ANXA2P2 IFI6
SLAMF7 ADAM9 CKS2 TCIRG1 GRB2 KEAP1 RTN4 ATP6V0E1 BCAT1 STMN1 PCBD1 DNAJB1 UBE2C CDK1 COX7B ACOT13 MAST4 CHAC1 IPO13 TFPI LHFPL2 C4BPA TNFAIP8 LIMCH1 MGST2
TPD52 FGB PBK TPST2 ADIRF KCNK1 CXCL5 BBOX1 SH3BGRL3 LEPROT KIF11 GOLT1B AHNAK2 SWAP70 POLR2D MELK H2BC9 TMEM59 CHI3L1 ORMDL2 REX1BD CSTB CXCR4 SLC38A2 TUBA4A
LUM ECT2 CCN2 KRT15 ENAH CYP3A5 SCPEP1 NPTN CD81 AQP3 KLHL24 DCK INHBA TXNRD1 MFAP5 ARL6IP5 G6PD SMAD3 HSPE1 AKR1B10 HAPLN1 ITGAV CA12
